Set: CRCGN014_HEPG2_3H:E07
Species: Homo sapiens
Database: Harmonizome dataset Carcinogenome Chemical Perturbation Carcinogenicity Signatures
Description: UnTrt perturbation at 3 h in HEPG2 (Carcinogenome)
Set type: small molecule perturbation
Association: gene-small molecule perturbation associations by differential expression of gene following small molecule perturbation
Measurement: gene expression by L1000 assay

Increased expression (393):
P4HTM, E2F2, MYLK, BACE2, STIMATE, MAMLD1, TICAM1, ADGRE5, INSIG1, DCUN1D4, HERC6, SYNGR3, GHR, TNIP1, MOK, SLC25A13, TBC1D10C, ADRB2, ANO1, GSTZ1, TEX10, HPRT1, BLMH, EPHB2, CCDC85B,
OXCT1, IGFBP3, NLRP4, STXBP1, CBR1, HOXA10, TIMM22, PLSCR1, PTPN6, POLG2, POLD4, GFUS, ETS1, JADE2, CELA3B, IAPP, CLPS, TRAK2, CTRC, ENPP2, CELA3A, TSPO2, TIAM1, CTRB2, OXT,
NUDT9, COQ8A, PRSS58, UBR7, GNAI1, SNAI1, ERO1A, EVL, NFKBIE, CELA2A, ST3GAL5, TRAM2, PARP1, CPA2, PNLIP, LOXL1, CNNM1, SIRT3, DPY19L4, CPA1, INPP4B, PRKCQ, CYP2E1, TIMM17B, PYCR3,
SYNGAP1, TNS3, SNAP25, IFITM1, PLA1A, GPT, IFIT1, GC, IRF7, RHBDL1, RSAD2, CASP2, LOC107985101, SERPINI2, SSX5, CDKN1C, SERPINA6, GPR173, UGT2B15, BMP8B, SLC5A5, CYP2C19, UCP1, EDN1, OR2H1,
DCAF11, CALY, PDE7B, POLR2K, RASL11B, MMP17, TNFRSF4, SIGLEC15, CEP57, TOLLIP, ABTB2, PRR3, AANAT, FGF16, MATN2, CCP110, CTRB1, SCRIB, TOR3A, AFM, DNAAF8, DGKQ, SLC10A1, OMP, ABCC8,
GYG2, PTCD1, SERPINA7, HLA-DMA, NKX2-8, ZNF142, MROH7, MAT1A, REPIN1, ASB1, OLFML3, SERPINA10, SERPINA4, DRP2, SOCS1, OVOL3, SLC38A4, PZP, PAX9, LGR4, DIXDC1, GPR20, ZBTB48, PCDHGA9, NCKIPSD,
INS, GPR27, AMBP, NPY4R2, SGPP2, CCDC88C, TAC4, CAPN5, PYGM, EGR4, HOXC5, GPR68, MYBPH, SLC22A14, SERPINC1, GZMB, SRC, CUZD1, UBE2O, TPSG1, PRDM8, RDH11, ISG15, RWDD2B, NEUROD4,
ADSS2, CNTFR, CHAD, PLA2G2D, RTP4, MAPK1IP1L, PFKFB1, ZC4H2, CRTAP, CCNF, IFIT3, PDGFA, IFI27, SLC66A3, CRYBA2, CAPN11, WNT16, PYDC1, F13B, HILPDA, CAPN6, MATN1, FOXE3, REG1B, CHRNB2,
SQOR, PUS3, CYP3A7-CYP3A51P, VTN, AGPAT4, TGIF2, DHX58, ITIH4, CELA2B, HOXD3, CHRND, CYP3A43, GJB1, SST, CLDN10, KAT6B, AGXT, PAX7, SERPINF2, CDX4, SMG6, KCNC3, ATG2B, SERPINI1, CFHR5,
LAG3, OXR1, TEC, IFNG, STX1A, MTIF2, MACO1, GCNT1, SNCB, FOXH1, KCNK13, SLC7A4, WDR91, CTRL, LGALS13, CKMT2, RCOR1, ADAMTS2, MICAL3, ST3GAL6, GSTM3, CCNP, DOT1L, ARID3A, C8B,
OASL, MAPKAPK2, AKR1C4, CHRNB3, UTRN, GUCA1B, PLS1, PRSS22, PTBP2, ENPP1, PRND, CMTM6, PIAS4, CREB3L1, IDO1, CRLF2, ANGPT4, TMEM101, RPP38, SRY, SAP130, F9, PSMB4, ARPC1B, MX1,
SOX1, IFI6, WT1, GCGR, GNG13, ZP2, NKX3-2, PRDM12, SLC5A2, ZMYM2, HLTF, TNP1, NFATC4, HOXB1, PRAMEF12, FGF6, TSG101, GFRA2, CYP27B1, KRT24, OSBPL10, AVPR1B, FBXO31, RASSF9, PLEKHA6,
FZD5, BDH1, ANGPTL3, UTF1, CHIT1, CDX1, CEND1, MIDEAS, SH2D3C, CHD8, TRIP12, ZBTB18, SPTAN1, NDST2, MYH13, SHBG, PVALB, APCS, KIT, EPHA3, GCM1, DEFB126, SREK1, TEX13B, NPC1L1,
FGB, AURKC, ABHD6, TYW1, ALX4, RAPGEF2, ZNF839, MYH3, RIGI, PGM5, ITIH1, PPY, FAM76A, PRODH2, OR1D4, DPF2, OR10H2, GALR2, KCND1, MYD88, RAP1GAP, FZD8, MBL2, SHOX, TBCEL,
PSEN1, CHAF1B, KCNG2, CLPB, LPA, NTSR2, P2RX6, TLX2, PAFAH1B3, SYTL2, PNLIPRP1, CYP2C9, CDCP1, CNDP2, INHBB, PRAMEF13, WNT4, IFIT2, KCNAB3, SGCA, PRKCG, LOC102724594, CEL, LY6G6F-LY6G6D, NR5A2,
IGF2, SNTG2, MITF, PIGB, ZNF467, HSPB3, TTR, DUSP2, ZNF589, IFI44L, MDM4, GJA3, NR1D1, HOXA11, SH2D1A, SAXO6, SHH, BHMT2

Decreased expression (186):
MRPS2, ITFG1, PKIG, ZDHHC6, NT5DC2, TLR4, CCNB2, CDKN1B, GTPBP8, PCNA, CASP7, COG4, ZNF586, THAP11, ADI1, PPP1R26, FASTKD5, NGRN, CAB39, MAPK13, TSEN2, RFC2, RGS2, CD58, CRTC3,
AKAP8, CSK, PSIP1, WDR7, TCTN1, STXBP2, HMGCS1, HGS, GTF3C4, AGAP1, UBE2A, BMP2, IFRD2, CLTB, PWP1, SSNA1, NAE1, KIF23, ARID5B, BZW2, SETD6, NIP7, ETFA, CENPT, PAEP,
CISD1, GATC, RBFA, QTMAN, PHKA1, ANKRD10, GFPT1, UBAC1, TACC2, DHRS3, RASSF1, MAP2K5, PTPRK, MAP3K4, AP1B1, NQO2, EIF2B4, PPIP5K1, CLPX, NDUFS6, TRMT61B, MGAT4B, HNRNPAB, HSD17B10, MTRR,
PIK3R4, SCAND1, TUFM, ZWILCH, COPS7A, IPO13, GGCT, TUBB4B, PDF, COQ4, COQ9, NSMCE4A, NSMF, MTA1, SPOCK2, DXO, UPK3B, NVL, MLF2, CARS2, DUS1L, TNFRSF1A, MYO9A, CRBN, ZBTB22,
HS1BP3, OIP5, CZIB, PCLAF, ORC6, YARS1, TRAPPC12, ID2, GOLPH3, KDELR1, INPP5E, TMEM222, DCK, MPV17, SEC16A, CUEDC2, MALT1, TSPAN1, EFL1, NUSAP1, CIAPIN1, LAMTOR5, DNAJC3, PMPCA, TSR3,
TM9SF2, MSRA, ALDH3A2, RPS6KA1, YTHDF1, SMG8, HYOU1, TOMM40, TSC22D4, RAD51AP1, BPHL, ALDH18A1, HOMER3, PDCD6, HPS6, HEATR3, ACY1, FAM216A, GIPC1, TRIP13, ARRB2, AP2M1, DUSP14, EPCIP, DNPH1,
APPL2, NELFB, GABARAPL2, TXNDC5, PYGL, YBX3, APRT, LGALSL, DCLRE1B, MAP2K1, FEM1B, LTBP1, IGLL1, PSMD7, SLC25A10, LRRC1, DYNLT1, POMZP3, FURIN, ARID5A, GDPD5, ADORA3, PUM2, CHPF, BRD3,
TSKU, UNG, KLHL9, HOXC11, PROS1, ID1, RUFY1, FTO, ASCC3, ZNF219, MFAP2
